# MGS398 Human biceps male after 12wk resistance training 4h post acute exercise v unexercised GSE24235

Organism: Homo sapiens
Source: Enrichr library SysMyo Muscle Gene Sets
Set type: genes differentially expressed in disease samples or models against controls
Resource: http://sys-myo.rhcloud.com/

Down-regulated or lower (71):
- TFF3 (trefoil factor 3)
- RP11-259K5.2
- AMH (anti-Mullerian hormone)
- IGLV6-57 (immunoglobulin lambda variable 6-57)
- HAND2 (heart and neural crest derivatives expressed 2)
- HLA-DPA2 (major histocompatibility complex, class II, DP alpha 2 (pseudogene))
- SARS2 (seryl-tRNA synthetase 2, mitochondrial)
- GPR32 (G protein-coupled receptor 32)
- SURF6 (surfeit 6)
- RCC2 (regulator of chromosome condensation 2)
- RP13-39P12.3
- UPRT (uracil phosphoribosyltransferase homolog)
- BCAS1 (brain enriched myelin associated protein 1)
- TENT4A (terminal nucleotidyltransferase 4A)
- CSTA (cystatin A)
- IRGQ (immunity related GTPase Q)
- DARS1-AS1 (DARS1 antisense RNA 1)
- HNRNPC (heterogeneous nuclear ribonucleoprotein C)
- PLEKHG4 (pleckstrin homology and RhoGEF domain containing G4)
- AVPI1 (arginine vasopressin induced 1)
- UPP1 (uridine phosphorylase 1)
- STAG3L4 (STAG3 cohesin complex component like 4 (pseudogene))
- CHMP6 (charged multivesicular body protein 6)
- ALG3 (ALG3 alpha-1,3- mannosyltransferase)
- LZTS2 (leucine zipper tumor suppressor 2)
- MYH3 (myosin heavy chain 3)
- NULL2
- MRPS9 (mitochondrial ribosomal protein S9)
- PLEKHA3 (pleckstrin homology domain containing A3)
- SLC25A19 (solute carrier family 25 member 19)
- FTCDNL1 (formiminotransferase cyclodeaminase N-terminal like)
- KCNAB2 (potassium voltage-gated channel subfamily A regulatory beta subunit 2)
- RP11-686D22.8
- ICAM3 (intercellular adhesion molecule 3)
- ORC2 (origin recognition complex subunit 2)
- NHERF1 (NHERF family PDZ scaffold protein 1)
- ADGRE5 (adhesion G protein-coupled receptor E5)
- NTN3 (netrin 3)
- NEBL-AS1 (NEBL antisense RNA 1)
- MT4 (metallothionein 4)
- TRPM4 (transient receptor potential cation channel subfamily M member 4)
- SLC37A1 (solute carrier family 37 member 1)
- SMIM22 (small integral membrane protein 22)
- C8orf58 (chromosome 8 open reading frame 58)
- CAMK1G (calcium/calmodulin dependent protein kinase IG)
- FAM131B (family with sequence similarity 131 member B)
- OPRL1 (opioid related nociceptin receptor 1)
- CCT8 (chaperonin containing TCP1 subunit 8)
- RASSF1 (Ras association domain family member 1)
- PTDSS2 (phosphatidylserine synthase 2)
- HPS5 (HPS5 biogenesis of lysosomal organelles complex 2 subunit 2)
- STEEP1 (STING1 ER exit protein 1)
- LIMD2 (LIM domain containing 2)
- RP11-575F12.1
- RP11-319E16.1
- SPHK1 (sphingosine kinase 1)
- ASNS (asparagine synthetase (glutamine-hydrolyzing))
- KRT1 (keratin 1)
- MROH1 (maestro heat like repeat family member 1)
- TPGS1 (tubulin polyglutamylase complex subunit 1)
- SFXN2 (sideroflexin 2)
- RGS14 (regulator of G protein signaling 14)
- GSR (glutathione-disulfide reductase)
- TLR8 (toll like receptor 8)
- ARAF (A-Raf proto-oncogene, serine/threonine kinase)
- PPP1R26 (protein phosphatase 1 regulatory subunit 26)
- LYST (lysosomal trafficking regulator)
- MAT2A (methionine adenosyltransferase 2A)
- LINC00544 (long independently transcribed non-coding RNA 544)
- CHRM2 (cholinergic receptor muscarinic 2)
- HES7 (hes family bHLH transcription factor 7)

Study: GSE24235
